Set: Indomethacin-12 mg/kg in Water-Rat-Liver-0.25d
Species: Rattus norvegicus
Database: Enrichr library DrugMatrix
Set type: genes differentially expressed in rat or human cells and tissues after a compound
Resource: https://ntp.niehs.nih.gov/drugmatrix/

Up-regulated or higher (302):
Atp5mf, Araf, Clpx, Glod5, Mrps5, Pdia5, Serpina7, Btf3, Pfdn1, Snw1, Fbxo9, Rpl6, Crot, Sorbs1, Mtx2, Gc, Atp5f1a, Mif, Trappc13, Secisbp2l, Hnrnpm, Ndufa5, Tacr1, Ccz1, Havcr1,
Decr1, Fabp7, Ehhadh, RGD1561181, Ptcd3, Cept1, Tent2, Hmgn1, Tceal8, Tmem11, Cdk11bl1, C5l1, Cxxc5, Cebpd, Pcca, Lrpap1, Rreb1, Ube2v2, Rdh16, Rbbp7, Mrps33, Rbbp6, Adamts1, Akr1c14, C3,
Tm4sf4, Churc1, Rab5if, Cdv3l1, Ibsp, Ppcs, Rbp1, Hdip1, Uqcrh, Selenoh, Nme2, Serpina11, Hnrnpk, Pnrc1, Sec11a, Ece1, Glyatl2, Ccl22, Ergic1, Lypla2, Popdc2, Insig2, Pabir1, Ybx3, Arl8b,
Pon1, Vdac3, Serpina3c, Timm10, Pfdn5, Atp2b1, Tmem256, Rnase4, Mrps7, Plpbp, Hspe1, G0s2, Rps8, Sub1, LOC685548, Fads1, Arl2bp, Rnf130, Trim5, Cp, Aadac, Apoe, Pnp, Cd63, Nipsnap3a,
Uba2, Selenof, Nqo1, Selenoi, Ndufv2, Bckdhb, Krcc1, Dnaja2, Dynll2, Ltap1, Aldh3a2, Micos10, Adora3, Asgr1, Sec11c, Shmt2, Shfl, Lurap1l, Ahcy, Psma6, Psma4, St3gal6, Sult1e1, Irf2bpl, S100a9,
Hspa5, Hao2, Rps19, Polr2f, Nlgn2, Ca3, Orm1, Pacc1, HSD3B, Babam2, Pgk1, Pcolce, Slc38a2, Apoa5, Ube2b, Acadm, Sert1, Vps51, Enc1, Slco2b1, Skap2, Btbd1, Ptpn11, C2, Txnip,
Sdhd, Aadat, Gstt3, Cdh1, C1galt1c1, Nrep, Snrpel1, Tcp1, Ankrd13c, Atp1b1, Sdcbp, Cert1, Pecr, Slc16a1, Cyp1a2, Lsm5, Son, Sod2, Ddc, Tgoln2, Chchd3, Rps6, Zfhx4, Macroh2a1, Mpc1,
Cnot10, Itih4, Gsr, Tubb4b, Rbis, Dusp7, Mrps12, Phb2, Sypl1, Notch2, Pmpca, Tmed2, Afg3l2, Tram1, Ube2j2, Sorbs2, Psma5, Mrfap1, Nfe2l2, Aasdhppt, Selenop, Tmem14c, Lcn2, Hp, Eif4e,
Rpl23, Cth, Tfrc, Pck1, Rnasek, Npm1, Icam1, Sts, RGD1564906, Ndufa3, Ndufb5, Bcap31, Hadh, Chmp5, Cycs, Actr10, Dync1i2, Immt, Vmp1, Clta, Slc39a8, Grpel1, Pcbp1, F5, Zfp36l1,
Stard7, Apcs, Sult1a1, Zc3h15-ps3, Ssr2, Ccl6, Timm8a1, Vegfa, Ubl3, Nupr1, C9, Fetub, Tmem183a, Pitrm1, Rad23b, Ldhal1, SULT1C1, Dram2, Lyplal1, Tmed9, Alb, Cisd1, Arf4, Ciao2b, Dhtkd1,
Cxcl1, Pigr, Akap4, Avpr1a, Hsbp1, Kank1, Ran, Pum3, Esd, Acat1, Plac8, Glul, C4bpb, Plpp5, As3mt, Acaa1b, Lamtor2, Snx5, Snrnp27, Rps20, LOC120102456, A2m, HIAT1, Mxd4, Atp5mc3,
Stt3b, Smad5, Serpina3n, Vdac2, Rnpc3, Acaa2, Zfand6, Gadd45a, Gnpnat1, Golga7, Pgrmc2, Stat3, Mrpl41, Mphosph8, Rpsa, Ppp1cb, Cdc50a, Rnf128, Id2, Tyrobp, Acsl4, Acsl3, Btg2, Pold4, Cib1,
Gtf2h5, Acox1

Down-regulated or lower (298):
Hrg, Psme1, Banf1, Pgap6, Nr0b2, Gsta3, Yipf1, Ncln, Tor1a, Hpn, P4hb, Prodh2, Tmbim6, Gcgr, Prdx1, Polr2i, Rpl35a, Cib2, Serp1, Sar1b, Usp2, Degs1, Fgb, Lypla1, Rps15,
Rarres2, Nr1h3, Psmd13, Cbr4, Mtarc1, Tpsb2, Mgst1, Anapc11, LOC679725, Aifm1, Usp3, Sumo3, Khk, Prkd3, Abhd14b, Emc3, Tst, Pfkfb1, Lipc, Mvd, Cavin3, Msmo1, Urah, Bsg, Cyp2a2,
Bnip3l, Sec22b, Pxmp2, Acox2, Psmb4, Dhrs3, Sod1, Prph, Tmem223, Apoa1, Prodh1, Uqcc2, Lyar, Naxe, Apoc1, Haao, Pdia4, Plg, Lamtor1, Ap2m1, Pmvk, Baat, Lamp2, RGD1565889, Prdx4,
Stmp1, Fmo1, Med11, Dpp4, Pts, Mtch2, Gch1, Ttn, Fahd2a, Prdx2, Atp5po, Fcgrt, Sparc, Pklr, Ebp, Tsku, C13h1orf115, Nsdhl, Abcb11, Ppp1ca, Tat, Fads2, Slc27a2, Ldha, Asgr2,
Fbp1, Amacr, Slco1a1, Rai14, Gjb1, Samm50, Kcna2, Copz1, Rps3a, Ppp1r3c, Rps17, Sds, Atp5mc1, Osbpl9, Hsd17b2, Cpn1, Tmem97, Slc22a18, Hspa8, Use1, Slpi, Eif2s1, Cpb2, Clpp, Adh4,
Lcat, Aif1, Adh1c, Acad8, Gnmt, Mst1, Stac3, Ywhag, Itm2c, Mgat4b, Nsun2, Ctdsp1, Atg101, Mat1a, Cyp2c11, RGD1565157, Msrb1, Cpt1a, Hacl1, Ang, Nudt16l1, Dio1, Mrpl15, Ppp4r3a, Slc10a1,
Azgp1, Mtarc2, Hspb3, Serping1, Lrp1, Ppa1, Dgat2, Isca2, Slc37a4, Rpl39, Cyp2c22, Uso1, Abcc6, Enpp3, Nit1, Gsta2, Nit2, Mvk, Bri3, Macrod1, Stbd1, Ftcd, Tmem205, Ankrd46, Psmb7,
Cyp3a23-3a1, Rpl32, Cideb, Katnbl1, Gbe1, Slc22a7, Yipf5, Nap1l4, Uox, Tpt1, Atp5f1c, Cd74, Ugt2b15, Fasn, Pccb, Vkorc1, Pgrmc1, Cebpa, Stard10, Acadl, Paxx, Plbd2, Acsl1, Eci3, Tollip,
Nrbp2, Ndel1, Slc66a2, Tmem53, Numb, Rps10, Cyb5a, Vtn, Acta2, Ephx1, Mrpl16, Slc22a1, Sdc2, Pttg1ip, Grhpr, Comt, Fah, Fh, Scarb1, Cyp3a18, Ces1c, Mgat2, Rpl10, Creg1, Gchfr,
Serpina3m, Rab29, Nme3, Bach1, Tmem176a, Cyp7a1, Copb2, Tspan31, Eif5, Tnfsf12, Cox19, Etf1, Dhrs1, Enpp2, Vps29, Akr1d1, Ndufb8, Gamt, Nedd4, Hal, C1qb, Ypel3, Hprt1, Mcee, Cd302,
Map2k5, Atp6v1c1, Acss2, Dnajc3, Adra2b, Slc2a2, Fmo3, Akr1a1, Ivd, Tmem126a, Acp3, Itih3, Alad, Ciao2a, Nipsnap1, Pc, Upb1, Gdf15, Acads, Serpind1, Kat2b, Cuta, Slc25a30, Mbl1, Hsd17b10,
Ppm1a, Dnase1l3, Acly, Mgat3, Anapc2, Inmt, Pdk1, Trap1, Spp2, Iah1, RT1-Da, Aox1, Sult2a1, Cyp4f6, Srd5a1, Rdh11, Cmbl, Sdhb, Atp5mc2, Tmem50a, Ctsc, Psmb3, Cyp2e1
